BRD-K52911425_GDC-0941_SKBR3_24_h_0.04_um
Homo sapiens, Harmonizome dataset LINCS L1000 CMAP Signatures of Differentially Expressed Genes for Small Molecules

Set type: small molecule perturbation
Association: gene-small molecule associations by differential expression of gene following small molecule perturbation
Measurement: gene expression by L1000 assay

Increased expression (40):
TIMP1, TST, CD55, SCGB1D2, H2AC6, IFITM1, CITED2, AK5, ELANE, LTF, LAMP2, H2BC5, TMC5, VTCN1, CD9, MPO, CLU, HTRA1, CRISP3, SNAP25, 1060P11.3, IFITM2, CYP1A1, HNMT, KRT19,
SYNJ2, CPA3, DLK1, AZU1, BASP1, TENT5A, CD44, LOXL1, PRDX2, DEPTOR, NFATC3, IFITM3, CLC, TXNIP, SCGB2A1

Decreased expression (35):
ATP1B3, CDCA3, CDCA8, CDK1, CDKN3, CENPA, CENPF, CEP55, CKS2, CYCS, DHRS7, EIF5, ESPL1, FABP5, GCH1, HMMR, KIF20A, MAGEA12, MAGEA3, MAGEA6, MAPK6, MELK, MKI67, MOXD1, NEK2,
PBK, PLA2G2A, PLK1, POSTN, PRC1, PTTG1, TDO2, TPX2, UBE2C, UBE2S
